cisplatin DB00515 human GSE28274 sample 3254
Homo sapiens, Enrichr library Drug Perturbations from GEO

Study: GSE28274
Set type: genes differentially expressed after treatment with a drug or compound
Resource: http://www.ncbi.nlm.nih.gov/geo/

Up-regulated or higher (254):
LOC100505759, CTSL, NPIPB5, CSTA, ZNF581, ACADVL, NUDT15, G6PD, TOMM7, RSRP1, ID2B, TLNRD1, HES6, MRPL32, RPL22, ARL2, EI24, PIGF, PTPRO, CS, IRF7, CDK2AP1, CLDN12, SRP14, NBPF14,
RNF113A, NBPF9, LAP3, TP53, TMEM14A, PDRG1, ARRDC4, FAM53C, THAP10, PIGW, H1-10-AS1, BORCS7, RPP21, C14orf119, KRTCAP2, PKD1P1, PHLDA2, RPL36AL, SRSF2, RPL36, DYNLL1, SMG8, GDI1, SUMF2, NACA4P,
MT-CO1, SRRT, NCOA4, S100A11, HSPA1B, EIF1, SH3YL1, MT-ND4, C9orf78, POLR2K, CHTF8, PSME2, UPK3B, SLC50A1, EDF1, SDCBP, TMA7, MTCH1, RUSC1, C11ORF48, TUBA1A, BBLN, ZNF263, SMIM26, PHF5A,
CACNG5, C19orf33, AIRIM, HSPA1A, TBCC, CREG1, GTF3C6, DCXR, VMA22, SNORD104, GAR1, MRPL33, MYD88, C1D, ANKRA2, SAC3D1, IER5, MZT2A, MOAP1, PPT1, UBB, PRKCSH, HAUS3, ACYP1, GSKIP,
MAGED1, PTRHD1, UQCRQ, MT-ATP6, QARS, MRPS24, KLF10, TERF2IP, RBM4, SCARNA15, YIPF3, RBM18, ANAPC15, ATP5F1E, PSMC4, NICOL1, CISD1, NSA2, LINC01003, DNAJA1, COMMD6, POLR2I, SELENOS, RAMAC, CAMLG,
ISG15, BSG, PIP4K2C, MB, CCT6A, FOS, IGBP1, EEF1A2, CST3, SLC10A3, IMP3, PEX39, NRARP, HNRNPA3, ZFAND2A, ZWINT, MAIP1, PCNA, C12orf57, MRPL49, NDUFB5, ISCU, SNHG16, STRA13, KDELR1,
IER5L, MT-ND2, ODC1, TMEM128, RPS13, TUBG1, SLU7, MAGED2, FAM89B, HSBP1, SELENOW, CBX4, NME4, CTSH, RPS29, SNHG19, MARCKSL1, CDKN1A, SERTAD1, DCAF6, PKM, MIR663AHG, ADRM1, SLC1A5, MT-ND3,
HSPA2, NXF1, COX7A2, RPL5, RPS8, LOC100129361, LOC400099, CEBPB, CDIPT, CCNG1, SNHG6, ATP5MJ, ATP5MK, MIR22HG, OAT, DYNLT1, DECR2, RAB13, SELENOK, PFDN4, BLOC1S2, KGD4, FDXR, THAP9-AS1, SERF2,
NARS1, DYNLT3, RPS27L, SPATA20, UBE2A, GDF15, NDUFC2, EBNA1BP2, CKB, BTG2, LOC100289079, HSPH1, NDUFB3, TRIAP1, GADD45A, COPG1, PMAIP1, RPS25, NDUFB11, SRSF6, ID2, SF3B4, SFN, ARMCX6, ATP5IF1,
NOP58, NBPF15, RPL27, BOLA3, EEF1A1P9, SNHG15, MT-CO2, UBQLN2, TSPYL4, RPL39, PPDPF, KRT10, TMSB10, TOB1, C1orf122, NIPSNAP3A, SIRT7, PFN1, GLRX2, RPS20, LSR, GABARAPL2, SAT1, IER2, INAFM1,
MLF2, NMB, ATMIN, GNPNAT1

Down-regulated or lower (346):
PPP3CA, TSG101, H3-3B, SLC25A3, PPP1CA, SERINC5, RAB10, XPO6, PTGES3, GTF2IP1, TRIQK, AURKA, H2BC6, PSMB1, C1QBP, UBE2R2, TPX2, SLC6A14, SPIN1, CA2, BAMBI, HJURP, ATP1B1, GBE1, GARS1,
TUBB3, STK24, HIF1A, BRIP1, SMARCD2, CDCA3, TUBD1, LXN, UBE2S, CHST15, PRR11, TEX2, FNBP1L, TTK, CDC25B, RPA3, IRF2BPL, NRIP1, ALYREF, SCRN1, TNFRSF11B, HMOX1, PTP4A2, SYTL2, PSMA6,
PPP6R3, PMEPA1, COX14, RPL8, CKS1B, NCOA3, GNB2, H2AC19, EOLA2, RACGAP1, MAP4K3, ZC3H4, RPLP0P6, EMC2, KCNJ3, GRB2, EIF3E, CDH1, MORF4, LOC100506847, NUCKS1, SMAP1, MIR21, ABL1, JARID2,
ESRP1, DLGAP5, CALM2, PTMA, CTBP2, SMIM14, CENPA, RBMS1, LDHA, ZNF217, MBTPS1, VPS37C, TMEM14B, PRMT1, TUBA3C, EMP2, H2BC5, HSP90AB1, RPL11, APP, TXNRD1, RAB1A, ANP32B, UBE2G1, NSMCE2,
TRIM24, MAL2, PTMAP5, NUP37, SETP4, MTFR1, P4HB, HEATR6, EEF1G, UMAD1, PPM1G, NT5C3A, MREG, H2BC7, CXXC5, YWHAZ, UBA2, PSMD1, BASP1, MT1F, PSMC6, RPS9, SHOC2, AMOTL2, NR2F2,
TUBA1B, NEK7, CDKN3, DKK1, KRT18, LPCAT1, DNAJB11, RNF13, RPS3, GOLPH3, TLE1, GATA3, CEP55, RAB9A, SLC39A6, KYNU, SLC25A6, PTPRK, PPP2R5E, SULF2, STAU1, GPR160, CAV1, MRPL27, TOP1,
CD24, BCAS3, ACTR3, AMIGO2, SRP19, RNF149, NUSAP1, PLEKHF2, SEC24B, RXRA, NRAS, SNRPF, HAT1, SET, UBE2T, LYPD6B, MT1G, SLC25A5, POTEKP, TPD52L1, MB21D2, SLC7A5, DDIT4, ASAP2, PRR15L,
CDK7, DCPH1, MELK, ZNRF1, YWHAQ, WAC, PPP1CC, COIL, SEMA3C, TBC1D9, KPNA2, PLK2, MT1X, MRPL13, MAD2L1, COX8A, GRHL2, ATP8B1, IGF1R, KRT19, BZW2, PCBP1, DSCAM, H4C3, BOD1,
MAEA, MORF4L1, RCC2, EEIG2, TM9SF2, SCAF8, OSBPL9, SGMS1, ZDHHC7, SRSF3, TRIM33, PRC1, NOL11, HILPDA, GNAI3, ANXA2, SLC38A1, ERMP1, PARN, USP32P2, HK1, VAMP8, MRPS23, MT2A, SUSD6,
CTCF, FUT8, FDFT1, RAN, SRPK2, LRP11, LMNB1, PIM3, UGP2, LOC100505584, CDKN1B, MT1H, H2BC12L, NR3C1, CCDC6, ARL8B, PNRC1, NPTN, NIF3L1, PTBP1, DHX15, PUM1, ATP9A, AMZ2P1, MT1HL1,
ETFA, CYP1B1, HSPA5, YEATS4, SACK1D, SLC38A2, ELOVL7, CSE1L, RAP1B, CHCHD3, TOP2B, ANXA2P2, SASH1, CMC2, RARS1, ZFP36L2, ADK, ADNP, FBP1, UBE2C, SACK1B, FOXO3, TRIM16, VAV3, RAB6A,
CCNB1, NDUFAB1, DHRS2, CYP1A1, CSDE1, CLDN7, NUP35, STAG2, HSP90B1, WBP1L, YBX1, ANLN, GPBP1, TRIM37, KRT8, ANKRD27, RPL18AP3, ACTB, SH3BP5, IRS1, TUBA1C, MGST1, TXNIP, DDOST, NDC80,
USP32, PRDX1, ARPC1A, EIF4A1, PAPOLA, RPS6KB1, WWP1, MAPK6, RUMY4, SLC2A1, CTDSP2, TKT, MED13, SPINT2, KLHDC2, MTDH, CLIC1, NQO1, AARS1, METRNL, ATP6V0D1, SYAP1, MIR4435-2HG, RTN4, SYT1,
APPBP2, NET1, NAGK, TUBB, GAPDH, TPD52, GDI2, PDCD10, MRPS28, PDIA4, SLC7A2, CD9, SEC13, EPC2, RPL3, NMD3, DEK, INSIG1, FTH1, NME1, DPM1
